Organism: Homo sapiens
Source: Harmonizome dataset CMAP Signatures of Differentially Expressed Genes for Small Molecules
Set type: small molecule perturbation
Association: gene-small molecule associations by differential expression of gene following small molecule perturbation
Measurement: gene expression by microarray

Increased expression (100):
OGFR, SLC8A2, SLC1A7, CBLIF, ASCL1, MT1E, OR12D2, MED14, ACTC1, MT1G, ABCA1, RTL8A, CEP131, CHMP6, INF2, EML2, ZMIZ2, BDNF, NTN1, FST, RB1, MLANA, MPZL1, CYP2D6, NR4A1,
GAD2, SPACA9, TRAT1, PPP1R3A, BGN, SLC12A9, RIPPLY3, MT2A, RNF39, MMP14, ZNF500, GNPTAB, VAMP5, RASAL2, EFNB3, SULT2A1, SLC12A8, DUSP4, ASTN1, ATP5MC2, SSPN, MT1H, CD247, PDE4DIP, MT1HL1,
TLN2, MORC1, DSCR4, ALDOB, CALD1, SLC6A20, LIMD2, FBLN1, DOCK5, SEMA3A, TRIM25, RHEB, APOE, NFE2L3, NMT1, GFOD3P, IGLV1-44, TBX5, EGR3, FZD3, SIGLEC7, CMAHP, PTPRD, MYLK, BPI,
BAZ2B, CD300C, AP4E1, PLCL2, TMEM51, STS, AQP7, FDPS, PCGF2, PHF20L1, SH3BP1, P2RY4, MT1X, B9D2, CNIH3, NEBL, LCMT2, NMT2, MT1F, POLM, TRPS1, TNP2, TUBA4B, SNAI1, COL13A1

Decreased expression (96):
- ARMCX4 (armadillo repeat containing X-linked 4)
- NAALAD2 (N-acetylated alpha-linked acidic dipeptidase 2)
- ARID5A (AT-rich interaction domain 5A)
- RGS13 (regulator of G protein signaling 13)
- FAM204A (family with sequence similarity 204 member A)
- CDR2L (cerebellar degeneration related protein 2 like)
- ZNF385D (zinc finger protein 385D)
- PPIEL (peptidylprolyl isomerase E like (pseudogene))
- DHRS11 (dehydrogenase/reductase 11)
- SLC20A2 (solute carrier family 20 member 2)
- SCAI (suppressor of cancer cell invasion)
- SIX3 (SIX homeobox 3)
- KPNA5 (karyopherin subunit alpha 5)
- C22orf46P (chromosome 22 open reading frame 46, pseudogene)
- HAMP (hepcidin antimicrobial peptide)
- SLC8B1 (solute carrier family 8 member B1)
- STAG3L4 (STAG3 cohesin complex component like 4 (pseudogene))
- KDM8 (lysine demethylase 8 (putative))
- TOR4A (torsin family 4 member A)
- PBOV1 (prostate and breast cancer overexpressed 1)
- PCDH12 (protocadherin 12)
- TBX19 (T-box transcription factor 19)
- HOXB9 (homeobox B9)
- VEGFC (vascular endothelial growth factor C)
- PRO2964
- P2RY6 (pyrimidinergic receptor P2Y6)
- CPTP (ceramide-1-phosphate transfer protein)
- CORT (cortistatin)
- GSTA4 (glutathione S-transferase alpha 4)
- PIPOX (pipecolic acid and sarcosine oxidase)
- HDAC7 (histone deacetylase 7)
- SLC16A4 (solute carrier family 16 member 4)
- H1-3 (H1.3 linker histone, cluster member)
- BAHD1 (bromo adjacent homology domain containing 1)
- CASP5 (caspase 5)
- PRB3 (proline rich protein BstNI subfamily 3)
- KIAA0753 (KIAA0753)
- TMEM212 (transmembrane protein 212)
- TRMU (tRNA mitochondrial 2-thiouridylase)
- ASB7 (ankyrin repeat and SOCS box containing 7)
- ENTPD5 (ectonucleoside triphosphate diphosphohydrolase 5)
- GPC3 (glypican 3)
- TNNT1 (troponin T1, slow skeletal type)
- TOLLIP (toll interacting protein)
- GNG4 (G protein subunit gamma 4)
- C5AR1 (complement C5a receptor 1)
- OR7E156P (olfactory receptor family 7 subfamily E member 156 pseudogene)
- IGH (immunoglobulin heavy locus)
- LINC00260 (long independently transcribed non-coding RNA 260)
- NINJ2 (ninjurin 2)
- IFNA14 (interferon alpha 14)
- SCUBE3 (signal peptide, CUB domain and EGF like domain containing 3)
- DENND5B (DENN domain containing 5B)
- LOC157562
- DEPDC5 (DEP domain containing 5, GATOR1 subcomplex subunit)
- MAGEF1 (MAGE family member F1)
- MLC1 (modulator of VRAC current 1)
- MUC6 (mucin 6, oligomeric mucus/gel-forming (gene/pseudogene))
- CHM (CHM Rab escort protein)
- HNRNPA3P1 (heterogeneous nuclear ribonucleoprotein A3 pseudogene 1)
- CCDC106 (coiled-coil domain containing 106)
- GSTZ1 (glutathione S-transferase zeta 1)
- CMKLR2 (chemerin chemokine-like receptor 2)
- EEF1A2 (eukaryotic translation elongation factor 1 alpha 2)
- CROT (carnitine O-octanoyltransferase)
- BTF3P11 (basic transcription factor 3 pseudogene 11)
- LIME1 (Lck interacting transmembrane adaptor 1)
- PRSS53 (serine protease 53)
- FGF23 (fibroblast growth factor 23)
- COPG2IT1 (COPG2 imprinted transcript 1)
- NLGN1 (neuroligin 1)
- N4BP2L2-IT2 (N4BPL2 intronic transcript 2)
- BTF3P12 (basic transcription factor 3 pseudogene 12)
- FBXL2 (F-box and leucine rich repeat protein 2)
- RAC3 (Rac family small GTPase 3)
- THBS4 (thrombospondin 4)
- FRMPD1 (FERM and PDZ domain containing 1)
- OLR1 (oxidized low density lipoprotein receptor 1)
- TMEM120B (transmembrane protein 120B)
- TMEM140 (transmembrane protein 140)
- EBF2 (EBF transcription factor 2)
- SPATA2L (spermatogenesis associated 2 like)
- P2RX5 (purinergic receptor P2X 5)
- DSPP (dentin sialophosphoprotein)
- NMUR1 (neuromedin U receptor 1)
- TAS2R10 (taste 2 receptor member 10)
- CD3D (CD3 delta subunit of T-cell receptor complex)
- ALG12 (ALG12 alpha-1,6-mannosyltransferase)
- HPR (haptoglobin-related protein)
- ADGB (androglobin)
- NAG18
- PLPPR3 (phospholipid phosphatase related 3)
- PCBP4 (poly(rC) binding protein 4)
- MBL1P (mannose binding lectin 1, pseudogene)
- CYSLTR1 (cysteinyl leukotriene receptor 1)
- AP5S1 (adaptor related protein complex 5 subunit sigma 1)

Gene list: mestranol-3008
